CPC015 MCF7 6H-securinine-10.0
Homo sapiens, Enrichr library LINCS L1000 Chem Pert

Set type: genes differentially expressed after treatment with a drug or compound
Resource: https://clue.io/

Up-regulated or higher (6):
- SH3BP5 (SH3 domain binding protein 5)
- RRN3 (RNA polymerase I transcription factor RRN3)
- NR4A2 (nuclear receptor subfamily 4 group A member 2)
- SMC1A (structural maintenance of chromosomes 1A)
- PTMA (prothymosin alpha)
- ALDOB (aldolase, fructose-bisphosphate B)

Down-regulated or lower (9):
RRP1B, P2RY14, HNRNPH2, DNAH3, ITCH, LIMCH1, CCL5, KAZN, CLCNKB
